Set: CPC006 SW948 6H-abt-751-10.0
Species: Homo sapiens
Database: Enrichr library LINCS L1000 Chem Pert
Set type: genes differentially expressed after treatment with a drug or compound
Resource: https://clue.io/

Up-regulated or higher (40):
P2RY13, CCDC25, GUCY1B1, NOX4, ZNHIT2, CD4, ZNHIT6, ANKRA2, EIF2S2, ZNHIT3, CDC40, AP1M2, GOLGA2, MOG, CAPN10, HEBP1, ATG9A, BMP7, ZNF787, CREB3L1, EVL, CALM1, GNL3L, ZNF783, GINS2,
CLN8, ATP6V0A1, CALU, ZNF79, KLF9, HLTF, BHLHE40, HADHA, MAP7D1, PTPN21, ARHGEF3, MIR9-1HG, DKC1, ATXN2L, REX1BD

Down-regulated or lower (26):
- AAK1 (AP2 associated kinase 1)
- ALDH4A1 (aldehyde dehydrogenase 4 family member A1)
- APEX1 (apurinic/apyrimidinic endodeoxyribonuclease 1)
- APOE (apolipoprotein E)
- ATP8B2 (ATPase phospholipid transporting 8B2)
- BEX4 (brain expressed X-linked 4)
- BMAL1 (basic helix-loop-helix ARNT like 1)
- CASP2 (caspase 2)
- CORIN (corin, serine peptidase)
- DENR (density regulated re-initiation and release factor)
- DOCK9 (dedicator of cytokinesis 9)
- DPY19L2P2 (DPY19L2 pseudogene 2)
- FBLN1 (fibulin 1)
- HFE (homeostatic iron regulator)
- HSPA1A (heat shock protein family A (Hsp70) member 1A)
- IDS (iduronate 2-sulfatase)
- IGFBP1 (insulin like growth factor binding protein 1)
- ILK (integrin linked kinase)
- MAPKBP1 (mitogen-activated protein kinase binding protein 1)
- PFKL (phosphofructokinase, liver type)
- PPP1CA (protein phosphatase 1 catalytic subunit alpha)
- PRB1 (proline rich protein BstNI subfamily 1)
- RPL39L (ribosomal protein L39 like)
- SGF29 (SAGA complex associated factor 29)
- XBP1 (X-box binding protein 1)
- YRDC (yrdC N6-threonylcarbamoyltransferase domain containing)
